Screen: Cell-essential genes in PLC/PRF/5
Species: Homo sapiens
Database: BioGRID ORCS
Description: To identify gene hits at an FDR < 0.05, ORCS estimated FDRs for the CERES Avana dataset using customized gold-standard positive and negative sets of genes. The custom positive set included genes essential in at least 90% of cell lines in both the CERES Avana dataset (PMID:29083409) and the 10 lines included in Bertomeu et al. (PMID:29038160). The custom negative set included genes essential in zero cell lines from one of the two datasets and in <=10% of the other dataset.
Cells: PLC/PRF/5 (Hepatoma Cell Line)
Setup: Timecourse, 21 Days
Phenotype: cell proliferation
Library: Avana (CRISPRn, knockout, Cas9)
Format: Pool, negative selection
Genes scored: 17670
Analysis: CERES
Hit criterion: Score.2 (FDR) < 0.05
Study: Meyers RM (2017), PMID 29083409

Hits (1969):
RAN, POLR2L, RPL37, SNRPB, RPL12, SF3A1, POLR2J, SARS1, PSMB3, CDC45, TXNL4A, SNRNP200, FARSB, AIRIM, SS18L2, BUB3, UTP4, TBC1D3C, PSMA6, SMU1, NCBP2, EEF2, DBR1, GINS2, RRM2,
WDR82, PSMD7, KIF11, SNRPD1, RACK1, ANKLE2, CDC123, DPAGT1, KPNB1, EIF2S1, PSMD14, RPS6, RPL23, PSMB6, PCNA, PSMA3, RPL4, PRPF31, ATP6V1B2, FAU, PHF5A, CDK7, RPL27, CCT3, LRR1,
COPB1, POLR3A, RPS20, PAFAH1B1, ESPL1, RUVBL1, UTP15, NCAPG, WEE1, ETF1, NIP7, RRM1, SRSF2, CDC20, PLK1, PSMA1, PSMB5, TUBB, TRMT112, RPL11, COPG1, SNRPA1, BUD31, AARS1, WDR43,
PRPF19, COPS6, YRDC, POLR2E, SNRPF, COPB2, ATP6V0C, CHAF1B, POP5, RPS13, POLR3H, NELFB, SNRNP25, NEDD1, PRPF8, SFPQ, THAP1, MYC, FBL, ZMAT2, NUDT21, ATP6V1A, CHMP6, CDCA8, GINS1,
ALG2, DYNLRB1, DONSON, POLR1C, TAMM41, HNRNPK, PUF60, SNAPC1, PRELID1, CHEK1, XAB2, MAK16, SF3A2, YARS2, MED8, LONP1, CDK1, TOP2A, XRCC6, LUC7L3, RNGTT, H3C15, TIMELESS, DAD1, SPC24,
RPS11, POLE2, YARS1, POLR2C, EXOSC8, POLR2I, ANAPC11, COPA, RNPC3, LTO1, RPS16, MED30, KARS1, DHX37, EIF3G, BRF2, PPWD1, GEMIN5, ORC6, MTOR, OSGEP, CDC27, USP5, PFDN2, RPLP2,
VCP, DNAJC9, VPS25, TBC1D3H, TARS1, SF3B4, SNRPD2, RPAIN, CDC23, MED11, RPLP0, PSMA5, COPS5, LSM2, HSPE1, SNRPE, MAD2L2, SF1, HAUS5, SDE2, EIF1AD, SSU72, DDX49, INTS3, PSMB4,
PMPCA, RPL10A, ACTL6A, RPP21, INTS9, SAE1, CPSF4, POLR2A, EIF4A1, IK, RPS9, RPS15A, UBL5, RBM25, DDB1, RPL7A, MCM7, SAP30BP, TIMM10, SUPT6H, PCBP2, ELOB, CCT4, GPN2, DUT,
INTS11, PSMD4, GRB2, CRCP, CTCF, RPL9, SNAPC5, BIRC5, CAPZB, TUBGCP2, MCM5, EIF2B3, DTYMK, SNAPC3, GUK1, HNRNPH1, TINF2, GPN3, SRSF7, PDCD11, NFS1, PSMA2, DDX56, DCTN5, EIF3B,
DHX33, PRPF38A, PDCD2, CIAO3, SLC39A7, MASTL, RPS19, ARMC7, XPO1, SNU13, RPA1, USP36, CDC16, POLR2B, RSL24D1, ZPR1, RABGGTA, POLR3K, PELP1, ZNHIT2, RPN1, TRIAP1, RCC1, PAM16, POLE,
ELL, CCND1, CIAO1, SEC61A1, PSMA7, TAF1C, BUB1B, DDX41, CLTC, ARIH1, CENPN, MCM2, RPL3, LSG1, PABPN1, RUVBL2, DNAJC17, DHX8, HAUS1, CDC7, HSPA9, ATP6V1G1, NOP58, PDRG1, RPS29,
CIAO2B, TRNT1, U2AF2, POLR3B, TSR1, ALDOA, RFC3, WDR18, NCBP1, PSMA4, ATP6V1F, SMC2, POLR1A, COG3, SF3B5, ATP6V0B, CARS1, EXOSC4, RPL19, PRPF38B, HSPA5, RFT1, RPS3, CLNS1A, CIAPIN1,
MRPL57, RAD21, RPA2, NMD3, NSF, PRMT1, IMP4, PKMYT1, DTL, RPL32, RPL18, MARS1, TRRAP, MIS18A, UTP20, RPL18A, SNRNP27, BCL2L1, NOP56, GTF3A, HNF1B, DDX55, SAP18, MTBP, CHMP5,
ANAPC4, CDC5L, RPL24, RPS28, RFC2, ZNF492, ZBTB11, RPL8, MARS2, SEC13, ST20-MTHFS, PHB2, ROMO1, SF3A3, CDT1, RPL17, VARS1, TCP1, RPS14, PSMG4, RRP12, RBBP4, QARS1, PMPCB, CRNKL1,
EIF3A, RPP30, SPOUT1, CHD4, NUP85, EIF3CL, TAF6, SLU7, H2BC11, GPN1, NUS1, NOB1, LSM7, XRN2, URB1, NOL6, CCNA2, HARS1, SNAPC2, RPS8, ESF1, NDC80, PRPF6, MMS22L, CDIPT,
NUP93, GINS3, IARS2, INTS5, SMG1, EIF5, RPL7, CPSF1, TUBG1, TOMM22, SBDS, PPP1R8, EIF3E, ATP1A1, PRMT5, RBM22, THOC3, AFG2B, EIF2B2, RBM14, CDK9, LETM1, IMP3, SF3B3, BRIX1,
TRAPPC1, SLC7A6OS, EIF6, PFN1, HNRNPC, SRSF11, SOD1, GARS1, ARL2, TTC27, DYNC1H1, UBE2M, MDN1, EIF3I, ATP2A2, ECD, PSMD3, POLD3, PAK1IP1, AURKB, WDR5, MTREX, CENATAC, MRPL10, HYOU1,
CFAP298, NOP16, MRPL21, CNOT3, COPS8, SRSF3, MED6, TXN, HNRNPM, WDR74, BMS1, MRPL33, RAE1, RACGAP1, NARS1, RBM39, EIF4A3, ACTR2, RPAP1, IARS1, TSG101, RPL31, TELO2, RSL1D1, PTPMT1,
RPS2, SMN2, SBNO1, KRI1, CHAF1A, TPT1, TRAPPC3, PSMC5, UTP3, ALG11, ISY1, YJU2, RPS25, DYNC1I2, TBCB, PHB1, RPL14, INCENP, WDR77, ANAPC2, SYS1, GTF2A2, SACM1L, THOC7, RPL27A,
SRBD1, PTBP1, ERH, RPL13, CENPW, GPS1, DDX47, DNM2, DHX15, NOC3L, WARS1, TUT1, PSMD6, NFYC, YKT6, EFTUD2, HINFP, NOL10, HARS2, KMT2D, RPS27A, MVK, NOL9, ISCU, BUD23,
SMG6, DDX10, NACA, RPS3A, SF3B1, SMARCB1, ELP5, NAA50, SPC25, DHDDS, COPS4, PELO, GET3, CSNK2B, CCNH, RBM8A, NLE1, CHMP4B, CSTF1, ALG1, KRR1, SNW1, EXOSC6, ATP6V1E1, EPRS1,
SYMPK, WDR12, LYRM4, MCM4, CHMP2A, PPP4C, TANGO6, TNPO3, POLR2D, SYF2, PSMC3, MRPS23, DDX54, PPP1R2, CDC37, SMC4, RBBP5, CHCHD4, NIFK, RPL35, FNTB, PSMD13, SNRNP40, PPA1, TONSL,
ZMAT5, AQP7, PMF1, PWP2, CHERP, TARS2, INTS1, NEDD8, GTF2B, VHL, UBE2D3, TRAPPC11, DHPS, EIF3D, TBL3, RPP40, PRIM1, PRPF4, SNRPC, CFLAR, POLR3F, HNRNPU, DCTN6, AURKA, RPL26,
SART3, ILF3, PPP1R12A, METTL3, DDX24, USPL1, COX7C, VMA22, RPS24, WDR75, PTPN23, UBE2N, KIF23, NAA15, NUP133, PRC1, COPS3, RPS18, ZNF830, PCBP1, CLP1, SF3B2, TMEM258, RAD9A, TIMM13,
EIF3F, RPS17, CCT2, NUTF2, POLR2G, PFDN6, CENPK, MED26, PPAN, EEF1G, TMED7, NOC4L, MRPL4, SNRNP35, GRPEL1, SMC3, COPZ1, UBTF, RPL5, WDR3, NVL, DDX42, DMAP1, RIOK1, WBP11,
U2AF1, PSMB2, RPL15, MIS18BP1, WDR55, MFAP1, GINS4, CACTIN, TBCC, NCAPD3, HAUS6, CMTR1, VIRMA, MRPS21, SUPT5H, HSPD1, SNRPD3, NXF1, POLR2H, TERF2, PPP1R15B, BOP1, PSMG3, DNAJA3, SUPV3L1,
MCM3, SPCS3, PSMC6, DCLRE1B, TOMM40, CDAN1, NOP10, RPTOR, EXOSC7, INTS7, GMPPB, RMP64, SASS6, RPN2, NUP205, CKAP5, WDHD1, POLR2K, TTI1, MED22, CPSF2, SSRP1, PRKRA, TRAPPC4, LSM3,
IPO11, NRDE2, RPL23A, SNF8, BANF1, RRN3, NUDC, TAF8, ILF2, SEC61G, RNMT, PPP1R10, PCF11, UFD1, MMS19, PSMD1, UBA3, TRAPPC5, URI1, ARF4, SNIP1, BYSL, TTI2, CNIH4, NCAPD2,
GSPT1, PLA2G10, ZNF207, WDR7, PES1, SCFD1, RARS2, H2AC20, EXOSC10, VPS13D, TAF5, RPS15, RPS12, PTCD3, TOPBP1, EIF3H, PGS1, GTF2E1, H3C13, GAPDH, ACTR8, CHCHD1, HEATR1, DARS1, CYC1,
CUL1, SHQ1, RBBP6, MED1, NAT10, DCTN3, CHORDC1, FCF1, ALG14, EIF3M, DDOST, EARS2, TMA16, PIK3C3, CSTF3, RABGGTB, SNAPC4, NDUFB4, AQR, VPS41, PLK4, AFG2A, NUP43, GTF2H4, PRPF3,
MRPS11, ESS2, RRP7A, FARSA, TBCD, UBA2, MCM6, TARDBP, PI4KA, TRAPPC8, ISCA2, TPR, TPX2, CINP, WDR73, RPA3, GTF2F2, NRF1, POLR3E, SRP54, METTL14, CEP131, GTF2A1, THAP11, MRPL12,
UBE2I, DPH3, VPS28, EP400, FOXD4, CYCS, SNRNP70, NUBP1, RPL6, MRPL49, GGPS1, HIRA, SRSF1, UBR4, NPLOC4, LSM8, TBCA, SRP14, DNAJC11, OIP5, SRFBP1, CTDP1, CCDC86, NOP14, DDX20,
OTOP1, DIS3, ATP5F1B, PHAX, GGTLC2, GTPBP4, ABCE1, PKM, ANKRD20A2P, NDUFS5, RCL1, MED18, SCAP, PSMD2, ACTR1A, SRCAP, SUPT16H, POLR1H, NSA2, EP300, TICRR, KIF18A, SRRM1, EEF1A1, OSTC,
SRP72, TMED2, MRPL9, RNF40, MRPL43, VMA12, IPO13, RPS23, CEP43, COQ4, PSMC2, RPS7, POLA2, NAE1, GTF3C6, BANP, UBE2L3, MRPL18, ECT2, FAM86B1, SGF29, NFYB, ZNHIT3, POLR2F, RANGAP1,
CSE1L, AHCTF1, PABPC1, NUBP2, RBBP8, TGS1, TUBGCP5, RPL38, HAUS4, EWSR1, DDX11, MRPL53, TAF7, CDC42, GRWD1, METTL16, MSTO1, ANAPC5, CMPK1, PYROXD1, CDCA5, CWC22, POLR1F, PSMD11, RTCB,
POLR1B, SNUPN, ATP5F1D, THG1L, RRS1, POTEG, EEF1B2, TOP3A, GEMIN4, EIF4E, NDUFA8, RAD51D, MRPS24, HDAC3, ELP6, INTS4, TTF2, NSMCE1, YJU2B, EIF2B1, NPIPA1, RBMXL1, GNL2, RNF20, NUF2,
NUP88, UPF2, KANSL3, GBF1, COPE, NHP2, AP2S1, NUP160, KIN, SART1, GNB1L, MRPL38, MED9, MRPL41, PGD, PSMB7, NUP153, POLR3C, SMNDC1, XRCC3, NDOR1, AGAP6, TSPYL5, NUP214, ELP1,
MRPS5, SMG5, PAXBP1, FAF2, CDC6, AFG3L2, LSM6, ZNF559, EXOSC2, MRPL16, VPS18, LRPPRC, MYBBP1A, NAPA, NOP2, RFC5, RUMY2, EMC7, PTPN11, TOE1, CENPA, NDUFAB1, PREB, YBX1, NOL7,
NCAPH2, ARCN1, GEMIN6, COASY, MRPL2, MCM3AP, MRPS22, EXOSC5, BRD4, FAM25G, TFAM, MED17, SNRPG, RIOK2, CNOT1, EIF2B4, USP8, DDX27, ELAC2, NOL8, BORA, EIF4G2, FMC1-LUC7L2, ARPC4, PTPA,
FIP1L1, ERCC2, ORC1, CPSF3, RPAP2, MRPS16, DDX18, TTC4, MPHOSPH10, GRSF1, GLE1, GTF3C5, ARMC5, TTC1, ATP5MF, MED4, DDX51, ZNG1B, SKA3, MAT2A, BRF1, VMP1, EMC3, KAT8, DSN1,
TIMM44, ICE2, DENR, RPL36, TOMM20, COG4, IPO7, RTRAF, GFER, DDX21, CTNNBL1, KTI12, WDR70, RPUSD3, PPIL4, RNPS1, RPS5, SLC25A28, U2SURP, TPI1, NCAPG2, KAT5, NDUFS2, GOSR2, PFDN1,
RBM28, PRELID3B, NUP98, RMI1, TFIP11, KCMF1, ZC3H18, ATRIP, CRLS1, MRPL27, CCDC174, SON, PRPF40A, FXN, DDX23, STX5, MEPCE, NCAPH, FEN1, GNL3, TLN1, MNAT1, ZBTB35, TSEN2, MRPS34,
POLR3D, PSMD12, MCMBP, CFL1, ATR, LINC03124, COX17, PPP2CA, ZC3H8, RPP14, YTHDC1, RBM48, MRPL55, TRAIP, MRPL34, PRORP, AK6, SRRT, UQCRH, TSEN54, SEC61B, RBM19, FBXO5, DOHH, PPIL1,
SERBP1, NDUFB7, CCT5, SURF6, CCAR1, NDUFB6, SETD1A, UTP11, VPS51, TADA3, XPO5, RGPD6, SRP19, MTPAP, KDM8, BDP1, SGO1, SEC16A, TRA2B, SPCS2, MRPL15, PLRG1, GTF3C4, CCT6A, NELFA,
NUDT4, RPL37A, THOC5, MRPL28, COA7, RPLP1, USP7, H3-3A, BCAS2, NOL12, H2BC13, ELP3, NBPF3, SRP68, THOC1, EXOSC3, WDR46, CNN2, PDAP1, EEF2KMT, TUBA1C, UQCRC2, NUP155, SENP6, MRPL32,
CCNB1, ZNF407, ATP5F1E, MRPL45, UBAP1, OR1J1, EIF2B5, PPIL2, SEM1, LARS1, MRPS10, TXNL4B, HGS, CAP1, MRPS14, EBNA1BP2, MRPS31, TUBGCP4, GTF2H2C, MRPL39, TIMCC, GEMIN7, RPL34, KRABD5, MRPS9,
ATP5ME, LSM4, SP2, MRPL50, BRAT1, PAF1, KCTD10, ACTR1B, HAUS8, TRAF2, DDX46, MRPS6, MRPL35, NOTCH2NLA, CDC40, PGAM1, MFN2, FDPS, GTF2E2, MED28, ACTB, VARS2, TMSB10, SRF, HSPE1-MOB4,
MIS12, PARS2, ACTR6, CENPT, UNC50, NDUFAF8, GTF3C2, RPS27, OR4F4, SRPRB, IFITM3, H2AC12, UPF1, URM1, POLD1, JAZF1, LTV1, ZNHIT6, CPSF6, TP53RK, CCDC59, ERAL1, PSMC1, MRPL13, ACTR10,
DHX16, ENO1, NOPCHAP1, GMPS, CSNK1A1, REV3L, RFC4, AHCY, RBM17, NPAT, RAD51, COX5B, TERF1, PPRC1, CUL2, UTP23, SRRM2, SPATA31A6, TRIT1, DPY19L2, HJURP, MVD, FARS2, NAA25, AP2M1,
INTS14, HYPK, FDXR, MCL1, BARD1, INTS10, EIF4B, MRPL24, PPP6C, TEX10, ZFP69B, THOC6, EIF4G1, URB2, NDUFS8, PPP1R7, ARGLU1, TSFM, E4F1, PITPNB, DCTN2, MRPS12, ADAT2, NDUFAF3, STIL,
GTF3C1, DNAJC8, DNAAF10, VPS37A, SRSF10, POLR1E, NDUFA2, TFRC, SMC5, ANAPC1, WNK1, OR7A17, MZT1, GCN1, UBR5, PSD4, PPIE, PPP2R3C, VPS33A, DOLK, TBC1D3B, C1QTNF4, RPSA, MRPL17, RPE,
GOLGA6A, COPS2, H2BC4, COX6C, CRIPTO, NUP62, UTP18, AARS2, TUBGCP6, NOP9, KDM2A, NDUFB10, KRT10, LARS2, UBQLN4, GFM1, KRTAP5-7, MRPL36, UTP25, KATNB1, MRPS18A, METTL17, PPP1CA, PCYT1A, MOG,
ANAPC13, NDUFA11, CFDP1, NAA20, H2BC6, CAMLG, STARD7, LSM11, USE1, MTRNR2L8, UROD, NSMCE3, EIF5A, MTG2, C19orf53, FGF10, CDC73, SPRTN, SMARCA2, SDHD, SEH1L, NDC1, OR11H1, TRMT5, YAE1,
ICE1, RCC1L, GTF2H1, SLC35B1, PPP1CB, UQCRC1, DDX59, NDUFA10, ATP6V1H, KLF7, GET1, AKIRIN2, SF3B6, TNNT2, NOM1, PPARGC1B, DDN, MRPL20, ANAPC15, RPL41, HOXC10, DR1, TWNK, PPIH, LRRC37A3,
PNN, GJA3, RBAK-RBAKDN, TIMM23, NUP107, CYP4F11, YEATS2, OR7A10, GPHRA, ZNF217, POLG2, NDUFA6, RAD17, INTS8, DDX19A, CDK2, RARS1, RPL17-C18orf32, ISG20L2, ZNF687, RRP15, RSRC2, MRPS18C, PPIA, TIMM22,
RPF1, HMGA1, EIF3L, PET117, TIPIN, MRPL3, ZFP90, KRTAP4-2, FERMT2, ATF4, ATP5F1C, TAF2, ABCF1, TADA2A, EPN3, DLG1, ZNF317, TUBGCP3, POLRMT, MRPS26, HAMP, YEATS4, CTR9, BUB1, SFSWAP,
TIMM29, C1QBP, NOL11, CFAP20, VPS37C, OR7D4, ARHGEF7, CLK2, NDUFB3, MRPL54, PPIAL4D, WDR1, DYNLL1, POLG, RTF2, INTS15, AATF, CUL3, PTDSS1, RNF4, DHX36, ACSL3, CENPH, TBC1D3F, IPO9,
ZCRB1, ADSL, ZNF638, CEBPZ, CS, HSCB, MRPL46, MAD2L1, ZNG1C, TUBB8, RPL7L1, HMGCR, RHOQ, COQ2, NRBP1, SMC6, MRTO4, GAK, HSD17B12, YY1, VPS35, ZNF728, EIF5B, SKP2, RAD51C,
APC, PI4KB, UQCRFS1, SKP1, INTS2, ACIN1, PPY, MRPS2, SARS2, TIMM9, ITGB7, NKAPD1, COQ5, QRSL1, HAPSTR1, HLA-C, KLC2, COA6, CENPE, FCGR1BP, SPDL1, POU5F1B, ZNF100, COG2, EGFR,
CEP85, TSEN34, COX15, ERVW-1, RBM4, ZCCHC9, MRPL23, POLD2, UXS1, FAM32A, PPP1R11, RANBP2, EMC1, BRCA1, MRPS7, ZNF676, PNPT1, NCOA5, PYM1, ALG1L1P, METAP2, MRPS27, POP1, MIPEP, EXOC3,
H2BC18, OR5K2, CCNK, SDC1, CCNL1, NUCLEOLIN, MYO1H, USP10, SARNP, HNRNPL, SLC7A8, BCLAF1, ZNF574, BRCA2, NDUFB5, WSCD2, PALM2AKAP2, RELA, RBM42, OR1D2, TAF1B, CTU2, PPP4R2, STRAP, ZNF622,
DNTTIP2, CLSPN, PTCD1, RTTN, DPH2, C9orf78, RCOR1, CCT8, COX5A, ATP5PB, E2F6, NMT1, NBPF15, SSBP3, ZBTB17, NDUFB8, UBA52, SRSF6, NGDN, WTAP, NPIPA5, WDR25, CDK4, EXOC4, OLFML3,
RRP1, TICAM2, MAX, ANKRD49, TPP2, CDK11A, COA5, GSTT2B, MED21, MRPL51, PCID2, TOR2A, TFB2M, MRPS25, NCKAP1, NPEPPS, LIG3, NRDC, 729574, H2AC4, MRPS35, SAP130, ST20, LSM10, HMGN2,
NDUFC2, TRMT6, C19orf25, RPS19BP1, CACNB3, ALYREF, DPH1, PPAN-P2RY11, HMGCS1, HUS1, CORO7-PAM16, TOP1, UQCR10, ZSCAN20, ARPC3, DHRS7B, PRRC2A, DIMT1, OR2T3, MTRNR2L1, NDUFB2, MT2A, NOC2L, CASC3, UQCRB,
YPEL5, EMC4, PIK3R4, ZC3H13, H2BC14, CARM1, RFFL, SIN3A, CUL7, HNF1A, INS, ANKRD36, ANKRD17, DICER1, PIP5K1A, TBCE, SLC39A10, NOLC1, RPAP3, AGAP5, ZNF254, STX18, LCE1C, CHMP1A, CHMP7,
RPL28, ADAR, MED20, SPATA31G1, PFDN5, SDHC, MOCS3, NDUFB9, MRPL58, EXOC1, EXOSC1, DHFR, EIF2S2, SLC35G3, HAX1, ATP6V1C1, LIN9, MRPL19, PALB2, ELP2, SRP9, MRM2, USP18, TMED8, FOXD4L6,
OXA1L, MBTPS1, TCOF1, POP7, SPDYE1, ZNF253, TMX2, ZFC3H1, LSM5, ITGAV, DHX38, PDE4DIP, ZNG1E, MRPS18B, COG8, CENPC, NDUFS1, NSUN4, UBC, CFD, ANKS6, PPM1E, OR4F21, PMM2, ATP6V1D,
NBPF11, H2AC13, MED19, INO80, ERCC3, PIGO, GOLGA8K, SETD2, CXXC1, NUDCD3, ZW10, KCNA10, UFM1, TAF10, PSME1, METAP1, SSBP1, ATP5MG, STRN, MST1, NUFIP1, SLC25A3, IFITM2, SMUG1, FAM219A,
KLHL11, RPE65, HAUS3, STT3B, ARID3A, PSMB1, MRPS30, PPA2, ABCG1, AAMP, MRPL14, NDUFS3, SETDB1, PC, SLC7A5, SAMM50, NBEAL1, WBP4, H2AX, CBX1, MTERF4, PTGER3, BCS1L, SLC1A6, PSMC4,
VOPP1, SLC25A26, MRPL1, RIF1, PDLIM7, PRDM10, XRCC5, NDUFC1, GAR1, HS6ST1, CDC42SE1, LAMTOR3, RTEL1, DMRTA2, IGSF3, CEP192, PYURF, TTK, SOD2, PPIAL4G, SLAMF9, OR6F1, DERL2, H3-5, NOS1AP,
INTS6, DHX30, EFL1, RPRD1B, EPOP, FNTA, CMKLR1, RPS21, UCHL5, MRM3, NOP53, BCAN, LRRC37B, OR51E1, DUSP1, FASTKD5, NDUFAF1, CDK13, ZFR, PTAR1, PHKG1, EXOC7, AURKAIP1, KANSL2, TRIP13,
ATL2, TUBA1B, GLRX5, UBXN4, NFKBIE, NAF1, MAU2, MED7, MRPL37, CHTF8, WBP1, ENSA, PTP4A1, POGZ, TRIM49C, GSDMA, ZNF763, CNOT9, SNRPB2, SUGP1, SYT11, MXRA7, VPS72, E2F3, SMG7,
YPEL1, CXCL14, NELFE, NASP, RNF168, COG7, SHC1, CLASRP, GTF2F1, PDPK1, DCAF6, RNF31, DDX28, ZRANB2, STRIP1, LENG8, DNAJA1, COX10, PRODH, PWP1, NSD1, WARS2, THAP12, CNOT2, TEPSIN,
ATP5F1A, PSMG2, ARGFX, CDC26, ZNF442, FOXD3, ADAT3, MRPS28, RRP9, DDX6, NHLRC2, DPH6, EHMT2, CCDC9, COG1, MEPE, VPS29, BNIP1, ATP10B, OTX1, BAMBI, STON1-GTF2A1L, PSMD8, COX19, C16orf86,
NCOA4, TMEM167A, SUDS3, TBC1D28, CBLN1, XRCC2, CHMP3, HOXD13, RBM23, USH1G, DEK, FRG2, KRT18, RPRD1A, CDK12, PHF12, ARHGAP23, GGT1, GPR45, EXOSC9, DAP3, RPL13A, PEF1, POLE3, MRPL22,
GTPBP10, IFT70A, FIS1, ZNF335, GPR17, IBA57, TIPRL, CIART, ATP5PF, MICOS10, NSMCE2, CAND1, ERCC4, DAZAP1, VPS16, LURAP1L, ZNF468, PXN, TOMM70, RTF1, TUBA1A, SNRNP48, NSL1, PRKRIP1, ZNF318,
CD1D, ANKRD31, TRPM7, CHCHD2, GET4, FTSJ3, PISD, FAM133B, ZNF14, TRUB2, NUP35, INTS13, HMGB1, OR4E2, IMPDH2, FOXK1, HJV, YJEFN3, ETFB, COQ7, MGA, MACIR, TAF5L, DMAC1, DDX5,
COX4I1, TFDP1, STIMATE-MUSTN1, TUFM, ITGA4, LSM12, DCTN4, MRPL40, LURAP1, SPRR2G, MRPL30, ARPC2, CRKL, TXN2, GMNN, FOXL2, PEX11B, SLC31A1, GALP, CCDC78, ZC3H4, HNRNPR, DTD2, NDUFS7, NIPBL,
LAMTOR2, FKBP8, TWF1, PDCD7, PDCD5, TEDC2, NUMA1, FOXRED1, ARHGAP29, RITA1, BOLA2, ANKRD18A, H2AC8, TIGD1, ASF1B, DROSHA, WAC, MANF, ITGB5
